# CPC005 A375 6H-vorinostat-10.0

Organism: Homo sapiens
Source: Enrichr library LINCS L1000 Chem Pert
Set type: genes differentially expressed after treatment with a drug or compound
Resource: https://clue.io/

Up-regulated or higher (255):
ABCF2, ABHD5, ABR, ABRAXAS2, ACLY, ADCK2, AGRN, AK2, AKR1C2, AKR1C3, ALAS1, ALDH7A1, ALDOB, ALOX15, ANGPTL4, APBA1, APBB2, APEH, APOC1, APOE, ARHGAP11A, ARHGAP28, ARHGAP35, ARHGEF18, ARIH1,
ASB8, ATAD2, ATP5PF, ATP6V0A2, ATP6V1D, ATXN10, ATXN2L, AURKA, AZGP1, B9D2, BLOC1S1, BMP15, BNIP3, BRAP, BRD4, BTF3P11, C10orf95, C11orf71, C1QA, C1QB, C6orf62, C9ORF38, CA12, CA5BP1, CACNA1D,
CACNA1F, CALCRL, CALM1, CAPN9, CCDC144A, CCDC6, CCDC86, CCKBR, CCL8, CCNA1, CCNA2, CCND1, CCP110, CCR1, CD1B, CD200, CD2BP2, CD36, CD8B, CDC20, CDKN2A, CDO1, CELSR3, CEP290, CHMP4A,
CHRDL1, CIAPIN1, CIZ1, CLEC11A, CLN5, CLPTM1, CMPK1, CNOT3, CNOT8, COCH, COL18A1, COL1A1, COLGALT2, COPS7B, COPS8, CPNE3, CREBL2, CREG1, CREM, CRH, CTBP1, CTNNA1, CYP11A1, CYP27A1, CYP51A1,
DAP, DCTD, DCTN5, DDX27, DDX42, DDX52, DHRS12, DHX32, DICER1, DMAC2, DMTN, DMWD, DNAH3, DNASE1L3, DNMT3L, DR1, DSG2, DST, DUSP22, EDNRA, EFNB3, EIF2D, ELK1, ENOSF1, EPB41L2,
EPOR, EPS8L1, ESRRA, ETF1, EZH1, FBXL12, FBXL6, FBXO24, FERMT2, FSHB, FUT1, FZD1, GADD45A, GALC, GAPDH, GHR, GK, GNAI2, GNAI3, GNAQ, GRK6, GRM1, GTF2E2, GYPA, H2AX,
HBS1L, HEG1, HESX1, HEXIM1, HMOX2, HNRNPH2, HSP90AA1, IFI44L, IGHA1, IGHM, IL17RC, IL1R2, IL27RA, INE1, IRS1, ITGB3, ITGB4, ITPR2, JAG2, JHY, JUN, JUND, KAT2B, KAZN, KIF18B,
KIR3DL1, KLHL35, LAMA3, LAP3, LDAH, LHFPL6, LHX1, LIMCH1, MAP3K4, MAPK9, MCOLN1, MMP1, MPIG6B, MTERF3, MTF2, NABP2, NAXD, NEU2, NFIB, NOLC1, NPM1, NPTN, NPY, NR0B1, NR0B2,
NR2F6, NR3C1, NRG1, NSG2, NUDT21, NUP188, ORC1, PAGR1, PAX8, PDS5A, PLS1, PLSCR3, PLXND1, PMPCA, PNLIPRP2, POU3F2, POU5F1P4, PPIG, PPP2R2D, PPP2R5D, PPP6R1, PRCP, PRDX6, PRKCQ, PROM1,
PTK2B, PTPRF, PXN, PYY, RARB, RASA1, RELB, RETREG2, REX1BD, RGS9, RRAGA, SDHAF3, SNX6, SQOR, ST3GAL6, STIMATE, STUM, TAF7L, TAF9B, TCF20, TGFB2, TMEM156, TRIM2, USP22, ZNF430,
ZNF451, ZNF586, ZNF593, ZNF821, ZSCAN32

Down-regulated or lower (134):
- AASDHPPT (aminoadipate-semialdehyde dehydrogenase-phosphopantetheinyl transferase)
- ABHD2 (abhydrolase domain containing 2, acylglycerol lipase)
- ACO1 (aconitase 1)
- ACTN4 (actinin alpha 4)
- ACTR2 (actin related protein 2)
- ADAM12 (ADAM metallopeptidase domain 12)
- ADAMTS12 (ADAM metallopeptidase with thrombospondin type 1 motif 12)
- ADM (adrenomedullin)
- ADRB3 (adrenoceptor beta 3)
- AGER (advanced glycosylation end-product specific receptor)
- AHR (aryl hydrocarbon receptor)
- ALX3 (ALX homeobox 3)
- ALX4 (ALX homeobox 4)
- ARHGAP25 (Rho GTPase activating protein 25)
- ARID5B (AT-rich interaction domain 5B)
- ARL4C (ARF like GTPase 4C)
- ASGR1 (asialoglycoprotein receptor 1)
- ATN1 (atrophin 1)
- ATP5PO (ATP synthase peripheral stalk subunit OSCP)
- ATP6V1D (ATPase H+ transporting V1 subunit D)
- AUH (AU RNA binding methylglutaconyl-CoA hydratase)
- B3GALT1 (beta-1,3-galactosyltransferase 1)
- BAZ2A (bromodomain adjacent to zinc finger domain 2A)
- BHLHE40 (basic helix-loop-helix family member e40)
- BMP4 (bone morphogenetic protein 4)
- BPHL (biphenyl hydrolase like)
- BTK (Bruton tyrosine kinase)
- C1orf56 (chromosome 1 open reading frame 56)
- CAB39L (calcium binding protein 39 like)
- CALY (calcyon neuron specific vesicular protein)
- CAMSAP1 (calmodulin regulated spectrin associated protein 1)
- CBLB (Cbl proto-oncogene B)
- CBS (cystathionine beta-synthase)
- CCDC88A (coiled-coil and HOOK domain protein 88A)
- CCHCR1 (coiled-coil alpha-helical rod protein 1)
- CCNB2 (cyclin B2)
- CCNP (cyclin P)
- CD207 (CD207 molecule)
- CDC14A (cell division cycle 14A)
- CDH2 (cadherin 2)
- CDH3 (cadherin 3)
- CDV3 (CDV3 homolog)
- CELSR1 (cadherin EGF LAG seven-pass G-type receptor 1)
- CISD1 (CDGSH iron sulfur domain 1)
- COL4A6 (collagen type IV alpha 6 chain)
- COMMD4 (COMM domain containing 4)
- CRHR2 (corticotropin releasing hormone receptor 2)
- CROCC (ciliary rootlet coiled-coil, rootletin)
- CROCCP2 (CROCC pseudogene 2)
- CSPG5 (chondroitin sulfate proteoglycan 5)
- CXCR4 (C-X-C motif chemokine receptor 4)
- CYFIP2 (cytoplasmic FMR1 interacting protein 2)
- CYP1A1 (cytochrome P450 family 1 subfamily A member 1)
- CYP2A7P1 (cytochrome P450 family 2 subfamily A member 7 pseudogene 1)
- CYP3A4 (cytochrome P450 family 3 subfamily A member 4)
- DDX3X (DEAD-box helicase 3 X-linked)
- DDX4 (DEAD-box helicase 4)
- DICER1 (dicer 1, ribonuclease III)
- DMAC2L (distal membrane arm assembly component 2 like)
- DNAI2 (dynein axonemal intermediate chain 2)
- DOCK6 (dedicator of cytokinesis 6)
- DPP6 (dipeptidyl peptidase like 6)
- EIF1AX (eukaryotic translation initiation factor 1A X-linked)
- EIF5A (eukaryotic translation initiation factor 5A)
- ENO2 (enolase 2)
- EPHA3 (EPH receptor A3)
- EXOSC4 (exosome component 4)
- FAM149B1 (family with sequence similarity 149 member B1)
- FAM171A1 (family with sequence similarity 171 member A1)
- FBN1 (fibrillin 1)
- FBXO28 (F-box protein 28)
- FGFR3 (fibroblast growth factor receptor 3)
- FHL2 (four and a half LIM domains 2)
- FKBP1A (FKBP prolyl isomerase 1A)
- FMO4 (flavin containing dimethylaniline monoxygenase 4)
- GAA (alpha glucosidase)
- GABRR2 (gamma-aminobutyric acid type A receptor subunit rho2)
- GAPDH (glyceraldehyde-3-phosphate dehydrogenase)
- GDI2 (GDP dissociation inhibitor 2)
- GPATCH1 (G-patch domain containing 1)
- GPR137 (G protein-coupled receptor 137)
- GRAMD1B (GRAM domain containing 1B)
- GRIN1 (glutamate ionotropic receptor NMDA type subunit 1)
- H3C8 (H3 clustered histone 8)
- HAUS5 (HAUS augmin like complex subunit 5)
- HAVCR1 (hepatitis A virus cellular receptor 1)
- HFE (homeostatic iron regulator)
- HINFP (histone H4 transcription factor)
- HIPK2 (homeodomain interacting protein kinase 2)
- HLA-DMA (major histocompatibility complex, class II, DM alpha)
- HNRNPA3P1 (heterogeneous nuclear ribonucleoprotein A3 pseudogene 1)
- HR44
- HRC (histidine rich calcium binding protein)
- HS3ST3A1 (heparan sulfate-glucosamine 3-sulfotransferase 3A1)
- IFNA14 (interferon alpha 14)
- IL4R (interleukin 4 receptor)
- ITFG2 (integrin alpha FG-GAP repeat containing 2)
- JMJD6 (jumonji domain containing 6, arginine demethylase and lysine hydroxylase)
- JPT2 (Jupiter microtubule associated homolog 2)
- KBTBD2 (kelch repeat and BTB domain containing 2)
- KCNA6 (potassium voltage-gated channel subfamily A member 6)
- KNG1 (kininogen 1)
- LINC01565 (long independently transcribed non-coding RNA 1565)
- LPGAT1 (lysophosphatidylglycerol acyltransferase 1)
- LYRM1 (LYR motif containing 1)
- MAPKAPK2 (MAPK activated protein kinase 2)
- METRN (meteorin, glial cell differentiation regulator)
- MOG (myelin oligodendrocyte glycoprotein)
- MSH6 (mutS homolog 6)
- NIPSNAP2 (nipsnap homolog 2)
- NRP2 (neuropilin 2)
- NUP42 (nucleoporin 42)
- NUSAP1 (nucleolar and spindle associated protein 1)
- OXA1L (OXA1L mitochondrial inner membrane insertase)
- PCM1 (pericentriolar material 1)
- PDIA5 (protein disulfide isomerase family A member 5)
- PRR14L (proline rich 14 like)
- PRR15L (proline rich 15 like)
- PTPN1 (protein tyrosine phosphatase non-receptor type 1)
- RAB11FIP2 (RAB11 family interacting protein 2)
- RECK (reversion inducing cysteine rich protein with kazal motifs)
- RFX5 (regulatory factor X5)
- RUVBL1 (RuvB like AAA ATPase 1)
- SATB1 (SATB homeobox 1)
- SESN1 (sestrin 1)
- SH3BP5 (SH3 domain binding protein 5)
- TFEB (transcription factor EB)
- TMCO1 (transmembrane and coiled-coil domains 1)
- TNPO2 (transportin 2)
- TSPAN3 (tetraspanin 3)
- TUBB6 (tubulin beta 6 class V)
- VPS72 (vacuolar protein sorting 72 homolog)
- WDR83OS (WD repeat domain 83 opposite strand)
- ZNF395 (zinc finger protein 395)
